MCF7 JNJ-7706621 10UM 24H
Homo sapiens, Enrichr library Sciplex Drug Perturbation Signatures 2025

Set type: genes differentially expressed after treatment with a drug or compound
Resource: https://jaspar.elixir.no/

Up-regulated or higher (498):
AAGAB, ABAT, ABCC3, ABTB2, ACAD10, ACBD3, ACER3, ACTN4, ACTR2, ADRM1, AEBP2, AHCYL1, AHDC1, ANKRD17, ANKRD50, APPBP2, ARF4, ARFGEF1, ARFGEF2, ARFIP1, ARHGAP5, ARHGEF28, ARID4B, ARIH1, ARMH4,
ARPC2, ATL2, ATOSA, ATP1B1, ATP2B4, ATP6V0D1, ATP9A, B4GALT1, BABAM2, BAG1, BAG3, BAZ1A, BAZ2A, BCAS2, BCL2L11, BCL9L, BMPR2, BRD10, BRIP1, BSG, CABIN1, CALM2, CAMK1D, CAPNS1, CAPZA1,
CAV1, CBFA2T3, CCAR1, CCDC47, CCN5, CCND1, CCND3, CCNK, CCNL1, CCT4, CD59, CD81, CDC25C, CDK13, CDPF1, CEP85L, CFAP161, CHCHD3, CHD3, CHST15, CLDN4, CLEC16A, CLIP1, CLPTM1, CLPX,
CLTB, CLU, CMIP, COPE, COX8A, COXFA4, CRK, CSE1L, CSNK1A1, CSTPP1, CTNNA3, CTSD, CTTN, CUEDC1, CWF19L1, CXXC5, CYB561, CYP24A1, DAAM1, DCAF5, DCDC2, DDX27, DFFA, DHX36, DNAJB6,
DNM2, DNMT1, DPYD, DRAM1, DSTN, DTNA, ECE1, EEF1A2, EEIG1, EIF2AK3, EIF2B2, EIF2S2, EIF3G, ELF3, ELOF1, EML4, ENTREP1, EPB41L1, ERN1, ERRFI1, ESCO1, ETFA, EXOC6, EZR, FAM107B,
FAM20B, FBH1, FBP1, FLOT1, FNBP4, FOXO1, FRMD3, FSTL4, FTSJ3, FUT8, FZR1, GALNT6, GAN, GAPVD1, GATAD2A, GCH1, GCLC, GCN1, GDF15, GFUS, GINM1, GLE1, GOLGA2, GOLM2, GORASP2,
GPATCH2, GPBP1, GPR157, GPRC5A, GRAMD1A, GREB1L, GSK3B, GSPT1, GTF2I, GTPBP4, HEATR5A, HERC1, HERC4, HIF1A, HIPK1, HIPK3, HIVEP1, HM13, HMGXB3, HNRNPC, HNRNPLL, HS6ST1, HS6ST3, HSP90AA1, HSPA9,
IBTK, IDE, IER5, IGFBP5, IMMP2L, IQCN, IQGAP1, IREB2, IRF3, ISG20L2, ITGB5, ITM2B, ITPKC, JAK1, JUP, KCNMA1, KDM2A, KDM5B, KIAA0232, KIAA1217, KLHL18, KLHL23, KMT2A, KMT5B, KNOP1,
KPNA2, KPNA3, KRT18, KRT19, KRT8, KRT80, LARGE1, LARP1, LASP1, LIMS1, LITAF, LMCD1, LNX1, LPP, LRCH1, LRCH3, LUC7L3, LURAP1L, LUZP1, M6PR, MAN2A1, MAP3K14, MAP4, MAPK6, MARK3,
MAST2, MBOAT7, MDGA2, MDM2, MED12, MED15, MEF2A, MGAT4A, MGRN1, MIDEAS, MLLT10, MLXIP, MREG, MRTFA, MSI2, MTFMT, MTPN, MXD1, MXD4, MYH14, MYH9, MYL12A, MYO1B, MYO9B, NAA15,
NAA25, NCOA1, NCOA3, NDUFS1, NEDD9, NFAT5, NFE2L1, NFE2L2, NHERF1, NONO, NQO1, NRIP1, NUBP2, NUFIP2, NUP153, OLA1, OTUD7B, PACS1, PALLD, PAPSS2, PARD3, PARP14, PCNX1, PCSK2, PCYT1A,
PDXDC1, PER2, PEX26, PHF14, PI4KB, PIP4K2A, PKM, PKN1, PLCB1, PLCG1, PML, POLK, PPIG, PPL, PPM1D, PPP1R14B, PPP2R2A, PPP2R2D, PRAG1, PRCC, PRICKLE2, PRKCA, PRNP, PRPF3, PRRG4,
PSME4, PTDSS1, PTK2, QSOX1, RAB10, RAB1A, RAB3GAP1, RAB7A, RALY, RAP1GDS1, RASEF, RASGRP1, RASSF8, RBM14-RBM4, RBM39, RBM47, RBM6, RBMX, RDH13, RDX, RELT, RET, RFX7, RHOBTB3, RHOD,
RIGI, RMND5B, RNASE1, RNF223, RPL18A, RPL29, RPL30, RPL36, RPN2, RPRD1B, RPS11, RPS15, RPS23, RPS27, RPS29, RPS5, RPS6KB1, RPS7, RRM2B, RSBN1L, RSL24D1, RTN3, RTN4, RUNX1, RUVBL2,
SAP30BP, SCAF1, SCAMP2, SCCPDH, SDC1, SDC4, SDF4, SDK2, SEC24D, SEC31A, SEMA3B, SENP5, SERINC5, SETD3, SETX, SF3A1, SGMS1, SH3BP5, SINHCAF, SIPA1L2, SKIL, SLC25A12, SLC25A2, SLC25A25, SLC25A43,
SLC26A2, SLC30A9, SLC3A2, SLC43A2, SLC4A7, SLC7A2, SLC7A5, SLC7A6, SMAD2, SMAD3, SMG5, SMG7, SND1, SNX9, SPAG1, SPAG9, SPG7, SPINT1, SPIRE1, SPPL2A, SPTAN1, SPTSSB, SREBF2, SRGAP1, SRPK2,
SRRM1, ST3GAL1, STARD10, STAU1, STC2, STK38L, STK39, STK40, STX3, SUCO, SUGP2, SULF2, SUPT20H, SYAP1, SYNJ1, SYT12, SYTL2, TAF1, TAF13, TAF15, TAF7, TAOK1, TAOK3, TASOR2, TASP1,
TBC1D9, TBC1D9B, TBK1, TBX2, TEX14, TFF1, TFRC, THBS1, THSD4, TIAM2, TIGAR, TIMP3, TLK1, TLK2, TMED10, TMED3, TMEM131, TMEM65, TNFRSF12A, TNPO2, TNRC18, TOM1L2, TOP1, TPM1, TPM4,
TRAF3, TRAFD1, TRIM33, TRIM37, TRIM56, TRIP11, TSC22D2, TSEN54, TSPAN15, TUBA1C, TUFT1, UBAP2L, UBC, UBL4A, UBN1, UCHL5, UMPS, USP15, USP36, UTP4, VASP, VCL, VCP, VGLL4, VMP1,
VPS53, VSIG10, VTA1, WDR43, WDR45B, WWP1, WWP2, XPNPEP3, XPO5, YARS2, YIPF5, YME1L1, YWHAZ, ZBTB10, ZBTB11, ZBTB43, ZBTB46, ZDHHC7, ZMAT3, ZNF217, ZNF586, ZNF791, ZNFX1

Down-regulated or lower (498):
ABCA12 ABCC5 ABHD12 ABHD2 ABL1 ACACA ACTG1 ADAMTS19 ADCY9 ADGRG6 ADGRV1 AGR2 AGTPBP1 AHNAK AIFM1 AK1 AKAP9 AMZ1 ANAPC16 ANAPC5 ANK3 ANKIB1 ANKRD28 AOPEP AP2M1
APBB2 ARB2A AREG ARHGAP24 ARHGAP35 ARID1A ARID5B ARL15 ARMC9 ARTN ATAD2 ATF5 ATP2A3 ATP5F1B ATP8B1 ATRNL1 ATRX ATXN1 ATXN2 ATXN7L1 AUTS2 AVL9 BASP1 BAZ2B BBX
BCAS1 BCAS3 BCAS4 BDP1 BICDL1 BICRAL BMP7 BPTF BRCA1 BRD4 BRWD1 BTBD7 BTRC BZW2 CACNG4 CALR CAMKMT CBFA2T2 CBX3 CCDC125 CCNI CCSER1 CD47 CDK5RAP2 CDV3
CELF1 CELSR2 CENPE CENPF CENPP CEP350 CGN CHD6 CLDN3 CLDN7 CLOCK CLSTN1 CLTC CNKSR3 CNPY3 COA1 COBLL1 COL4A5 COMMD1 COMMD10 COX4I1 COX5B CRADD CREB1 CREBBP
CTDSPL2 CTNND2 CUX1 DARS1 DCAF10 DCAF7 DCP2 DDI2 DDX17 DEK DENND1A DGKH DHX15 DHX29 DIP2A DNAJC22 DOCK1 DPH6 DSCAM DYRK1A EEF1D EHBP1 EIF5AL1 ELP2 ELP4
EMP2 EMSY ENO1 ENOSF1 ENSA ENTPD5 EPC2 EPHA4 EPN2 EPS15 ERBB4 ERBIN ERLIN1 ESRP1 ESYT1 EVL EXOC4 EXT1 FAF1 FAM120A FAM193A FAM222B FANCA FASN FBXL20
FDFT1 FER FGF13 FLNB FMN1 FOCAD FOXN3 FOXO3 FOXP1 FREM2 FRYL FTH1 GAB2 GABPB2 GAPDH GATA3 GFRA1 GLG1 GMPS GNA14 GNAQ GNGT1 GOLGA4 GON4L GPATCH8
GPC6 GPR107 GPR137C GREB1 H1-10 H2AJ H2AX H2AZ1 H2AZ2 H3-3B HACD3 HDLBP HEATR6 HIP1 HLTF HMCN1 HNRNPA1 HNRNPA2B1 HNRNPAB HS3ST3A1 HSP90B1 HSPB1 IER3 IFI27 IFI6
IFITM3 IGF1R IPO9 IRS1 ITPRID2 JARID2 KANSL1 KAT6B KATNBL1 KAZN KCNK6 KCTD20 KDELR1 KDM2B KIF14 KIF1B KRCC1 KYNU LDLR LIN52 LLGL2 LOC112694756 LRBA LRP10 LRP1B
LSM14A MACROD2 MAL2 MAML3 MAP3K20 MAP4K5 MAPK3 MAST4 MBTD1 MCM6 MGMT MINDY2 MKI67 MLLT3 MLPH MORF4L2 MPG MRPL13 MTIF2 MUC5B MYB MYL6 MYO5C MZT2A MZT2B
NAALADL2 NALF1 NAP1L1 NARS2 NASP NBAS NCAM2 NCAPD2 NCAPG2 NCKAP5 NCOA2 NCOR2 NDC1 NDUFS4 NEBL NEK7 NFIB NOS1AP NOTCH2 NPAS3 NR2F2 NRCAM NRDC NRG3 NSD1
NSD2 NSMCE2 NT5C2 NTN1 NUCKS1 NUP160 OGA ORMDL2 OSBPL10 PABPC1 PAN3 PBRM1 PBX1 PBX3 PCDH7 PCED1B PCLO PCSK6 PDE8A PDXK PERP PFN1 PHACTR2 PHACTR4 PHC3
PHF12 PIAS1 PICALM PIGM PIGU PIK3CB PITPNC1 PKIB PKP4 PLCB4 PLEC PLEKHA6 PLXDC2 POGZ POLR2L POTEF POU2F1 PPDPF PPIB PPM1E PPP1R12A PPP3CA PPP6R3 PRKCE PRKCI
PRKDC PRLR PRR11 PRRC2B PSMD5 PSMD6 PTBP2 PTBP3 PTGES2 PTPRA PTPRG PTPRK R3HDM2 RAB3GAP2 RABEP1 RABGEF1 RACK1 RAD9A RALGAPA1 RALGAPA2 RANBP17 RASAL2 RBFOX2 RBL1 RBM3
RERE RMDN1 RNASE12 RNF130 RPL19 RPL3 RPL31 RPL36A RPL37A RPL38 RPL4 RPL7 RPL7A RPLP1 RPRD2 RPS12 RPS17 RPS2 RPS21 RPS3 RPS8 RXRA SACK1B SAMD11 SAPCD2
SASH1 SCAF11 SCAI SCD SCFD1 SDK1 SEMA3C SENP6 SERF2 SETD5 SFXN2 SGCG SH3D19 SH3GLB2 SHANK2 SHISA9 SIN3A SIPA1L1 SIPA1L3 SKA2 SKP1 SLC1A5 SLC24A3 SLC25A1 SLC25A21
SLC25A24 SLC2A13 SLC35E2B SLC38A1 SLC39A6 SLC4A10 SLX4IP SMARCC2 SMC4 SMG6 SMURF1 SMYD3 SNRPB SNRPD2 SOD1 SPG21 SPIDR SQLE SRBD1 SSR2 ST6GALNAC2 STK38 STMN1 STRBP STRN3
STX8 SUCLG2 SYNE2 TAGLN2 TANC2 TAX1BP1 TBCD TBL1X TBL1XR1 TCF7L2 TENM3 TFDP2 TFF3 TGOLN2 THADA TLN2 TM7SF2 TMCC1 TMED8 TMEM150C TMEM64 TMOD3 TMPO TMPRSS4 TMSB10
TMSB4X TMTC2 TNPO1 TNRC6B TOP2A TPD52L1 TPI1 TPR TPX2 TRAP1 TRIM25 TRPS1 TTC28 TTLL10 TUBA1B TUBD1 UBAC2 UBE2G1 UBE3D UBR5 USP34 USP37 UTRN VAV3 VKORC1L1
VPS13A VPS13B VPS13D VPS72 VWA8 WASL WWC3 WWOX XBP1 XPO1 YWHAB YWHAE YY1 ZDHHC12 ZDHHC20 ZER1 ZFAND3 ZHX2 ZKSCAN1 ZMYND8 ZNF609 ZNRF3 ZSWIM6
